Gene list: LJP007 A375 24H-DCC-2036-3.33
Species: Homo sapiens
Database: Enrichr library LINCS L1000 Chem Pert
Set type: genes differentially expressed after treatment with a drug or compound
Resource: https://clue.io/

Up-regulated or higher (161):
A2M, AAMDC, ADCY1, ADD3, ADH5, AGT, ALDH3A2, ALDH6A1, ALDOA, ANXA4, ASS1, ATF3, ATM, ATP1A2, ATP9A, BEX1, BEX4, C14orf132, C1RL, CCNG2, CD99, CDH11, CEACAM7, CFB, CFI,
CHAC1, CKB, COBL, COL11A1, COL1A1, COL1A2, COL21A1, COL4A5, COL5A2, COLEC12, CPM, CYFIP2, DARS1, DCN, DDAH2, DDR2, DEPTOR, DKK3, DNAJB2, DPYSL3, EDNRA, EFNA1, EGFL6, ETS2, F13A1,
FBLN1, FEZ1, FGFR3, FGG, GAS1, GJA1, GPM6B, GSTA4, GUSBP3, GYG2, H2AC6, H2BC5, HLA-DMA, HLA-E, ID4, IDH1, IFITM1, IGFBP5, IRF9, ITM2C, JAG1, KRT19, LIMK2, LOC100272216, LRRC17,
LTBP1, MAGED1, MAGED2, MAGI2, MATN2, MDK, MEF2C, MEIS1, MINDY1, MMP11, MN1, MVP, MXRA5, NCAM1, NDRG2, NHERF1, NID2, NIPSNAP1, NPDC1, NPIPB3, NR4A2, NUPR1, OBSL1, OLFML3, ORAI3,
OSBPL1A, PAPSS1, PBXIP1, PEG3, PFDN5, PLSCR3, PRAF2, PSMB9, PTN, PTPRC, PTPRD, PYGL, RAMP1, RASGRP1, RHOBTB3, RPS4Y1, S100A4, SALL2, SELENBP1, SELENOP, SEMA5A, SERPINB9, SFTPB, SHROOM2, SLC26A2,
SLC2A10, SLC35E2B, SLC35E3, SLC67A1, SOX2, SPATA20, SRGAP3, SSPN, ST18, ST6GALNAC2, STK38L, STON1, SULF1, SULT1A1, SULT1A2, SURF1, SYT11, TCF4, TCTA, THBS2, TMED10, TMEM35A, TMT1A, TNS3, TP53I3,
TRIL, TSPAN7, TST, VCAN, VWA5A, WDR45, WLS, XYLT1, YPEL5, ZCCHC24, ZNF264

Down-regulated or lower (108):
ACSL1, ACTN1, ALCAM, ANPEP, ANXA3, BIRC2, CCDC86, CCL19, CCNA2, CCNC, CCND1, CCNF, CD24, CDC20, CDC25A, CEP55, CHORDC1, COL4A1, COL4A2, CORO1C, CRK, CXCL1, CYP1B1, DEK, DKK1,
DNAJB6, DNAJC2, DTL, EFHD2, EIF1AX, EIF4E, ELK3, EPHA3, EZH2, FABP5, FOSL1, FSCN1, GCLM, GEM, GTPBP4, GTSE1, HDGFL3, HMGA1, HPRT1, HSP90AA1, HSPA8, HSPD1, HSPH1, IER3, IPO7,
KIF14, KIF18B, KIF20A, KPNA2, KRT6B, KRT7, LTF, MELK, MLF1, MLLT11, MMP9, MOK, MYBPC1, NFIB, NKX3-1, NOP16, NOP56, NPM1, NRG1, PAICS, PARP2, PBK, PLK1, PNP, POLE2,
PRPF4, RARRES1, RCC1, RUNX3, S100A8, SACS, SLC16A3, SLC35F2, SLC5A6, SMURF2, SPHK1, SQSTM1, SRM, STK17A, SYNCRIP, TACC1, TCERG1, TCTN1, TFAP2B, TGFBR2, TIMM9, TMEM70, TMPO, TNFRSF12A, TOP2A,
TRIP13, TYMS, UAP1, UBE2C, UCK2, USP1, VDAC1, ZMYM2
